Organism: Homo sapiens
Source: BioGRID ORCS
Library: CRISPRi Targeted Transcription Factor Library (Kampmann, 2022) (CRISPRi, inhibition, dCas9-BFP-KRAB)
Format: Pool, phenotype screen
Genes scored: 3598
Analysis: MAGeCK-iNC
Study: Leng K (2022), PMID 36303069

Hits (28):
- NFKB2 (nuclear factor kappa B subunit 2): Gene Score 9.48
- CEBPB (CCAAT enhancer binding protein beta): Gene Score 4.92
- STAT3 (signal transducer and activator of transcription 3): Gene Score 4.76
- CEBPD (CCAAT enhancer binding protein delta): Gene Score 3.56
- SOX2 (SRY-box transcription factor 2): Gene Score 2.18
- NR3C1 (nuclear receptor subfamily 3 group C member 1): Gene Score 1.91
- ZNF843 (zinc finger protein 843): Gene Score 1.87
- FOXK1 (forkhead box K1): Gene Score 1.59
- ZNF827 (zinc finger protein 827): Gene Score 1.45
- MTF1 (metal regulatory transcription factor 1): Gene Score 1.35
- SP1 (Sp1 transcription factor): Gene Score 1.29
- ATF5 (activating transcription factor 5): Gene Score 1.28
- ZNF787 (zinc finger protein 787): Gene Score 1.22
- ZEB2 (zinc finger E-box binding homeobox 2): Gene Score -1.21
- NTC: Gene Score -2.61
- GTF2I (general transcription factor IIi): Gene Score -1.47
- ZNF260 (zinc finger protein 260): Gene Score -1.52
- NRF1 (nuclear respiratory factor 1): Gene Score -1.54
- KAT7 (lysine acetyltransferase 7): Gene Score -1.6
- RBCK1 (RANBP2-type and C3HC4-type zinc finger containing 1): Gene Score -1.93
- FOXC2 (forkhead box C2): Gene Score -2.08
- RELB (RELB proto-oncogene, NF-kB subunit): Gene Score -2.18
- IRF1 (interferon regulatory factor 1): Gene Score -2.3
- REL (REL proto-oncogene, NF-kB subunit): Gene Score -2.52
- SON (SON DNA and RNA binding protein): Gene Score -3.36
- NFKB1 (nuclear factor kappa B subunit 1): Gene Score -3.8
- ZNF830 (zinc finger protein 830): Gene Score -4.72
- RELA (RELA proto-oncogene, NF-kB subunit): Gene Score -5.89

Screen: Regulation of inflammatory reactivity in iAstrocyte, IL-1α+TNF+C1q
Genes with a significant negative gene score are enriched in a population with reduced inflammatory reactivity marker VCAM1 upon KO in the presence of IL-1a+TNF+C1q, suggesting the gene normally enhances VCAM1 levels in the presence of cytokines|Genes with a significant positive gene score are enriched in a population with increased inflammatory reactivity marker VCAM1 upon KO in the presence of IL-1a+TNF+C1q, suggesting the gene normally inhibits VCAM1 levels in the presence of cytokines
Cells: iAstrocyte (hiPSC-derived astrocyte)
Setup: Cytokine exposure, 24 Hours, IL-1α+TNF+C1q
Phenotype: protein/peptide accumulation
